Organism: Homo sapiens
Source: Enrichr library HDSigDB Human 2021
Set type: gene signatures collected for Huntington's disease research
Resource: https://www.hdinhd.org/

Genes (32):
- AGPAT2 (1-acylglycerol-3-phosphate O-acyltransferase 2)
- ARPP21 (cAMP regulated phosphoprotein 21)
- ASPNAT (aspartate N-acetyltransferase)
- BCL7A (BAF chromatin remodeling complex subunit BCL7A)
- FMO2 (flavin containing dimethylaniline monoxygenase 2)
- FZD5 (frizzled class receptor 5)
- GCHFR (GTP cyclohydrolase I feedback regulator)
- GPIHBP1 (glycosylphosphatidylinositol anchored high density lipoprotein binding protein 1)
- KIAA0513 (KIAA0513)
- LOXL2 (lysyl oxidase like 2)
- MEG3 (maternally expressed 3)
- MVP (major vault protein)
- MYBPC1 (myosin binding protein C1)
- MYOM3 (myomesin 3)
- NTN4 (netrin 4)
- NUDT16 (nudix hydrolase 16)
- PAOX (polyamine oxidase)
- PCNT (pericentrin)
- PIK3R1 (phosphoinositide-3-kinase regulatory subunit 1)
- PPP1R12C (protein phosphatase 1 regulatory subunit 12C)
- PPP2CA (protein phosphatase 2 catalytic subunit alpha)
- SBSN (suprabasin)
- SFT2D3 (SFT2 domain containing 3)
- TFDP2 (transcription factor Dp-2)
- TMEM25 (transmembrane protein 25)
- TNS1 (tensin 1)
- UCP2 (uncoupling protein 2)
- ZDBF2 (zinc finger DBF-type containing 2)
- ZFP28 (ZFP28 zinc finger protein)
- ZNF266 (zinc finger protein 266)
- ZNF561 (zinc finger protein 561)
- ZNF562 (zinc finger protein 562)

Set: Genes Up-Regulated In Expression In Quadriceps Muscle Of Clcn1 Null Myotonic Dystrophy Mice (MOE430B Array) GSE14691
Study: GSE14691
